# CPC020 PC3 24H-spectinomycin dihydrochloride-10.0

Organism: Homo sapiens
Source: Enrichr library LINCS L1000 Chem Pert
Set type: genes differentially expressed after treatment with a drug or compound
Resource: https://clue.io/

Up-regulated or higher (6):
ANKRA2, C1orf56, CAND1, CLDN7, H2BC4, NTRK2

Down-regulated or lower (17):
COPS8 TSPAN6 TM4SF1 GMNN MAPKAPK5 IL6ST HDC HTR5A AGPAT1 LMX1B HTR3A FUT9 ACOX3 PHKA1 CACNA1D METRN ACAT2
